Set: CRCGN015_MCF10A.TP53.M_24H:P17
Species: Homo sapiens
Database: Harmonizome dataset Carcinogenome Chemical Perturbation Carcinogenicity Signatures
Description: amsonic acid 33.52 um perturbation at 24 h in MCF10A.TP53.M (Carcinogenome)
Set type: small molecule perturbation
Association: gene-small molecule perturbation associations by differential expression of gene following small molecule perturbation
Measurement: gene expression by L1000 assay

Increased expression (38):
- GNAI1 (G protein subunit alpha i1)
- KLHL21 (kelch like family member 21)
- FKBP14 (FKBP prolyl isomerase 14)
- CASP2 (caspase 2)
- KDM5D (lysine demethylase 5D)
- TLCD3A (TLC domain containing 3A)
- SSR3 (signal sequence receptor subunit 3)
- EIF1AY (eukaryotic translation initiation factor 1A Y-linked)
- DDX3Y (DEAD-box helicase 3 Y-linked)
- ACAA1 (acetyl-CoA acyltransferase 1)
- MCUR1 (mitochondrial calcium uniporter regulator 1)
- SBNO1 (strawberry notch homolog 1)
- MTA2 (metastasis associated 1 family member 2)
- TPD52L2 (TPD52 like 2)
- HBA1 (hemoglobin subunit alpha 1)
- HLA-DRA (major histocompatibility complex, class II, DR alpha)
- PRPF39 (pre-mRNA processing factor 39)
- CEPT1 (choline/ethanolamine phosphotransferase 1)
- COMP (cartilage oligomeric matrix protein)
- RWDD1 (RWD domain containing 1)
- RBBP5 (RB binding protein 5, histone lysine methyltransferase complex subunit)
- SRSF6 (serine and arginine rich splicing factor 6)
- RPS4Y1 (ribosomal protein S4 Y-linked 1)
- GNG10 (G protein subunit gamma 10)
- USP9Y (ubiquitin specific peptidase 9 Y-linked)
- OLFML2B (olfactomedin like 2B)
- TFB2M (transcription factor B2, mitochondrial)
- PIGH (phosphatidylinositol glycan anchor biosynthesis class H)
- THRAP3 (thyroid hormone receptor associated protein 3)
- KAT6B (lysine acetyltransferase 6B)
- IL18 (interleukin 18)
- TOMM34 (translocase of outer mitochondrial membrane 34)
- S100A2 (S100 calcium binding protein A2)
- WDR12 (WD repeat domain 12)
- UPF2 (UPF2 regulator of nonsense mediated mRNA decay)
- RTCB (RNA 2',3'-cyclic phosphate and 5'-OH ligase)
- DPM1 (dolichyl-phosphate mannosyltransferase subunit 1, catalytic)
- TMEM168 (transmembrane protein 168)

Decreased expression (47):
- POLR2I (RNA polymerase II subunit I)
- KDM5C (lysine demethylase 5C)
- ATF5 (activating transcription factor 5)
- SMC1A (structural maintenance of chromosomes 1A)
- ZRSR2 (zinc finger CCCH-type, RNA binding motif and serine/arginine rich 2)
- SGK1 (serum/glucocorticoid regulated kinase 1)
- PUDP (pseudouridine 5'-phosphatase)
- TBCB (tubulin folding cofactor B)
- UBA1 (ubiquitin like modifier activating enzyme 1)
- USP9X (ubiquitin specific peptidase 9 X-linked)
- RBM42 (RNA binding motif protein 42)
- ZSCAN9 (zinc finger and SCAN domain containing 9)
- CRIPTO3 (cripto, EGF-CFC family member 3)
- GABRB3 (gamma-aminobutyric acid type A receptor subunit beta3)
- RUBCNL (rubicon like autophagy enhancer)
- ZC2HC1C (zinc finger C2HC-type containing 1C)
- KMT2B (lysine methyltransferase 2B)
- CRYBB1 (crystallin beta B1)
- DOC2A (double C2 domain alpha)
- LIN37 (lin-37 DREAM MuvB core complex component)
- KDM6A (lysine demethylase 6A)
- PNPLA4 (patatin like domain 4, phospholipase and triacylglycerol lipase)
- TMEM53 (transmembrane protein 53)
- UBASH3A (ubiquitin associated and SH3 domain containing A)
- ZNF331 (zinc finger protein 331)
- KCNK12 (potassium two pore domain channel subfamily K member 12)
- LSM14A (LSM14A mRNA processing body assembly factor)
- SUPT5H (SPT5 homolog, DSIF elongation factor subunit)
- PPP2R3B (protein phosphatase 2 regulatory subunit B''beta)
- KEL (Kell metallo-endopeptidase (Kell blood group))
- GRM4 (glutamate metabotropic receptor 4)
- NCF4 (neutrophil cytosolic factor 4)
- SHBG (sex hormone binding globulin)
- LRFN3 (leucine rich repeat and fibronectin type III domain containing 3)
- KCTD13 (potassium channel tetramerization domain containing 13)
- CAPNS1 (calpain small subunit 1)
- ERO1B (endoplasmic reticulum oxidoreductase 1 beta)
- FOXH1 (forkhead box H1)
- GID4 (GID complex subunit 4 homolog)
- LAS1L (LAS1 like ribosome biogenesis factor)
- ACOT13 (acyl-CoA thioesterase 13)
- TSGA10 (testis specific 10)
- DEFA4 (defensin alpha 4)
- SERGEF (secretion regulating guanine nucleotide exchange factor)
- MYL5 (myosin light chain 5)
- SLC17A4 (solute carrier family 17 member 4)
- WNT3 (Wnt family member 3)
